Gene list: L-Thyroxine (sodium salt pentahydrate)_CFPAC-1
Species: Homo sapiens
Database: Harmonizome dataset Tahoe Therapeutics Tahoe 100M Perturbation Atlas
Description: L-Thyroxine (sodium salt pentahydrate) perturbation in CFPAC-1 cell line (Tahoe Therapeutics)
Set type: drug perturbation
Association: gene-drug perturbation associations by differential expression of gene following drug perturbation
Measurement: gene expression by RNA-seq

Increased expression (100):
SAMD4A, FNDC3B, DCBLD2, DTNA, MYH9, ITGA2, FAM3C, SPTBN1, PPARD, TGM2, NRIP1, BCAR3, ARHGAP26, NABP1, BCL2L1, ASPH, ITGB1, RAD51B, VEGFA, MAP4K4, APLP2, RPS2, LAMC2, HIVEP2, MCL1,
SEPTIN9, EFNA5, TFPI, GBE1, SERPINA1, ZSWIM6, SMAD3, ELL2, TBC1D8, AKAP12, WWTR1, PITPNC1, ACTN1, MACF1, ZMIZ1, BARX2, SVIL, DST, ARHGAP5, NPM1, NEDD4L, FAM107B, LAMC1, INTS6, HSPA8,
HPCAL1, MAML2, DOCK5, MSN, PHLDB2, VMP1, ERRFI1, KIAA1217, NFAT5, ETS1, GPATCH8, CMIP, HDAC9, NOTCH2, ITGA3, PACSIN2, RUNX1, HIVEP3, JAK1, NTN4, POTEF, SACK1B, IMMP2L, ARRDC3, OPTN,
CD44, HSP90AB1, IFIT2, RAPGEF2, PTPRE, PTPN14, FRMD6, TNIP1, RCOR1, HUWE1, IFIT3, FERMT2, SLCO4A1, RPS6, NR3C1, CDCP1, SHB, ACTR3, IL6ST, TMCC3, GPATCH2L, SMYD3, SPSB1, TJP1, NAV2

Decreased expression (100):
- ERO1A (endoplasmic reticulum oxidoreductase 1 alpha)
- MMP7 (matrix metallopeptidase 7)
- TMSB10 (thymosin beta 10)
- CP (ceruloplasmin)
- LAMB3 (laminin subunit beta 3)
- HLA-B (major histocompatibility complex, class I, B)
- CD55 (CD55 molecule (Cromer blood group))
- SCD (stearoyl-CoA desaturase)
- IGFBP3 (insulin like growth factor binding protein 3)
- F3 (coagulation factor III, tissue factor)
- PGK1 (phosphoglycerate kinase 1)
- VIM (vimentin)
- S100A6 (S100 calcium binding protein A6)
- PTMA (prothymosin alpha)
- SYNE2 (spectrin repeat containing nuclear envelope protein 2)
- TMSB4X (thymosin beta 4 X-linked)
- FTH1 (ferritin heavy chain 1)
- LMO7 (LIM domain 7)
- ATP1B1 (ATPase Na+/K+ transporting subunit beta 1)
- NAMPT (nicotinamide phosphoribosyltransferase)
- EZR (ezrin)
- NPEPPS (aminopeptidase puromycin sensitive)
- SEMA4B (semaphorin 4B)
- NDRG1 (N-myc downstream regulated 1)
- B2M (beta-2-microglobulin)
- TPT1 (tumor protein, translationally-controlled 1)
- HLA-A (major histocompatibility complex, class I, A)
- CXCL8 (C-X-C motif chemokine ligand 8)
- ACTG1 (actin gamma 1)
- TM4SF1 (transmembrane 4 L six family member 1)
- KDM5B (lysine demethylase 5B)
- IER3 (immediate early response 3)
- RPL35A (ribosomal protein L35a)
- RAB1A (RAB1A, member RAS oncogene family)
- PTTG1IP (PTTG1 interacting protein)
- ENO1 (enolase 1)
- WSB1 (WD repeat and SOCS box containing 1)
- TANC2 (tetratricopeptide repeat, ankyrin repeat and coiled-coil containing 2)
- HLA-E (major histocompatibility complex, class I, E)
- KLF6 (KLF transcription factor 6)
- AHNAK (AHNAK nucleoprotein)
- MT1X (metallothionein 1X)
- RRBP1 (ribosome binding protein 1)
- INSIG1 (insulin induced gene 1)
- SLC38A1 (solute carrier family 38 member 1)
- RBPJ (recombination signal binding protein for immunoglobulin kappa J region)
- IFI27 (interferon alpha inducible protein 27)
- GNAS (GNAS complex locus)
- ANXA2 (annexin A2)
- LMNA (lamin A/C)
- GPRC5A (G protein-coupled receptor class C group 5 member A)
- S100A10 (S100 calcium binding protein A10)
- TPM4 (tropomyosin 4)
- FDPS (farnesyl diphosphate synthase)
- ZMYND8 (zinc finger MYND-type containing 8)
- ARL6IP1 (ARL6 interacting reticulophagy regulator 1)
- PLAT (plasminogen activator, tissue type)
- FAM162A (family with sequence similarity 162 member A)
- FLNB (filamin B)
- LDHA (lactate dehydrogenase A)
- CSTB (cystatin B)
- FUT8 (fucosyltransferase 8)
- LASP1 (LIM and SH3 protein 1)
- KLF5 (KLF transcription factor 5)
- GCC2 (GRIP and coiled-coil domain containing 2)
- ACTN4 (actinin alpha 4)
- SLC5A3 (solute carrier family 5 member 3)
- SEC31A (SEC31 homolog A, COPII component)
- GFPT1 (glutamine--fructose-6-phosphate transaminase 1)
- IFITM1 (interferon induced transmembrane protein 1)
- MSMO1 (methylsterol monooxygenase 1)
- BCAT1 (branched chain amino acid transaminase 1)
- KRT19 (keratin 19)
- ESYT2 (extended synaptotagmin 2)
- MUC4 (mucin 4, cell surface associated)
- TSC22D2 (TSC22 domain family member 2)
- S100A11 (S100 calcium binding protein A11)
- CEMIP (cell migration inducing hyaluronidase 1)
- VDAC1 (voltage dependent anion channel 1)
- TMEM123 (transmembrane protein 123)
- FOXO3 (forkhead box O3)
- AHNAK2 (AHNAK nucleoprotein 2)
- JUP (junction plakoglobin)
- GAPDH (glyceraldehyde-3-phosphate dehydrogenase)
- ARF1 (ARF GTPase 1)
- ZFP36L1 (ZFP36 like 1 zinc finger CCCH-type)
- P4HA1 (prolyl 4-hydroxylase subunit alpha 1)
- KDM3A (lysine demethylase 3A)
- SPAG9 (sperm associated antigen 9)
- SREBF2 (sterol regulatory element binding transcription factor 2)
- CD2AP (CD2 associated protein)
- LOC102724023 (glutamine amidotransferase class 1 domain containing 3B)
- ACBD3 (acyl-CoA binding domain containing 3)
- WDR45B (WD repeat domain 45B)
- SPDYA (speedy/RINGO cell cycle regulator family member A)
- DHRS9 (dehydrogenase/reductase 9)
- CLINT1 (clathrin interactor 1)
- RLF (RLF zinc finger)
- PJA2 (praja ring finger ubiquitin ligase 2)
- MON2 (MON2 regulator of endosome-to-Golgi trafficking)
